Organism: Homo sapiens
Source: Harmonizome dataset Carcinogenome Chemical Perturbation Carcinogenicity Signatures
Set type: small molecule perturbation
Association: gene-small molecule perturbation associations by differential expression of gene following small molecule perturbation
Measurement: gene expression by L1000 assay

Increased expression (12):
- STAP2 (signal transducing adaptor family member 2)
- CCP110 (centriolar coiled-coil protein 110)
- GCNT3 (glucosaminyl (N-acetyl) transferase 3, mucin type)
- SNX11 (sorting nexin 11)
- USP7 (ubiquitin specific peptidase 7)
- GSTZ1 (glutathione S-transferase zeta 1)
- HBA1 (hemoglobin subunit alpha 1)
- NUDT2 (nudix hydrolase 2)
- AZIN2 (antizyme inhibitor 2)
- TFF1 (trefoil factor 1)
- GPATCH8 (G-patch domain containing 8)
- BTNL8 (butyrophilin like 8)

Decreased expression (16):
- LDHB (lactate dehydrogenase B)
- RGS2 (regulator of G protein signaling 2)
- CBR1 (carbonyl reductase 1)
- VIM (vimentin)
- HACD3 (3-hydroxyacyl-CoA dehydratase 3)
- GNAS (GNAS complex locus)
- HAUS3 (HAUS augmin like complex subunit 3)
- VDAC1 (voltage dependent anion channel 1)
- LAP3 (leucine aminopeptidase 3)
- JMJD6 (jumonji domain containing 6, arginine demethylase and lysine hydroxylase)
- SLBP (stem-loop histone mRNA binding protein)
- MAFF (MAF bZIP transcription factor F)
- RPN2 (ribophorin II)
- ZNF394 (zinc finger protein 394)
- KCNJ8 (potassium inwardly rectifying channel subfamily J member 8)
- ATP5F1E (ATP synthase F1 subunit epsilon)

Gene set: CRCGN015_MCF10A_48H:M06
dimethyl hydrogen phosphite 11.14 um perturbation at 48 h in MCF10A (Carcinogenome)
